# BRD-A14574269_UB 165 fumarate_PC3_6.0_h_10.0_um

Organism: Homo sapiens
Source: Harmonizome dataset LINCS L1000 CMAP Signatures of Differentially Expressed Genes for Small Molecules
Set type: small molecule perturbation
Association: gene-small molecule associations by differential expression of gene following small molecule perturbation
Measurement: gene expression by L1000 assay

Increased expression (20):
- HPGD (15-hydroxyprostaglandin dehydrogenase)
- S100A8 (S100 calcium binding protein A8)
- CAMK2N1 (calcium/calmodulin dependent protein kinase II inhibitor 1)
- BPHL (biphenyl hydrolase like)
- KRT15 (keratin 15)
- RGS1 (regulator of G protein signaling 1)
- SCGB2A1 (secretoglobin family 2A member 1)
- NT5DC2 (5'-nucleotidase domain containing 2)
- RNASE1 (ribonuclease A family member 1, pancreatic)
- TDO2 (tryptophan 2,3-dioxygenase)
- CLPX (caseinolytic mitochondrial matrix peptidase chaperone subunit X)
- TCTA (T cell leukemia translocation altered)
- SERPINF1 (serpin family F member 1)
- ENPP2 (ectonucleotide pyrophosphatase/phosphodiesterase 2)
- FLOT1 (flotillin 1)
- CCL2 (C-C motif chemokine ligand 2)
- TFAP2A (transcription factor AP-2 alpha)
- BCHE (butyrylcholinesterase)
- CD9 (CD9 molecule)
- ALOX5AP (arachidonate 5-lipoxygenase activating protein)

Decreased expression (10):
1060P11.3, ATP6V0E1, DMBT1, EXOSC4, HNRNPH1, HOXC6, REG1A, SERPINA1, TCN1, TSPAN8
